# CRCGN016_MCF10A.WT.HP_24H:E13

Organism: Homo sapiens
Source: Harmonizome dataset Carcinogenome Chemical Perturbation Carcinogenicity Signatures
Set type: small molecule perturbation
Association: gene-small molecule perturbation associations by differential expression of gene following small molecule perturbation
Measurement: gene expression by L1000 assay

g-butyrolactone 98.95 um perturbation at 24 h in MCF10A.WT.HP (Carcinogenome)

Increased expression (28):
TLR4, VAV3, ACAA1, DHRS2, DDX10, PSMD10, GASK1B, RALA, GMIP, LILRA6, HIPK3, NAP1L3, ZEB2, SDHB, PIPOX, KLHL9, DAD1, PLSCR4, OAS1, CDH2, LILRB4, RRS1, ETNPPL, ATP6V1B2, CLEC7A,
COX6C, FOCAD, LAIR2

Decreased expression (57):
- TNIP1 (TNFAIP3 interacting protein 1)
- RPIA (ribose 5-phosphate isomerase A)
- PCNA (proliferating cell nuclear antigen)
- CAB39 (calcium binding protein 39)
- PPP2R5E (protein phosphatase 2 regulatory subunit B'epsilon)
- TENT4A (terminal nucleotidyltransferase 4A)
- PANK2 (pantothenate kinase 2)
- IDH3B (isocitrate dehydrogenase (NAD(+)) 3 non-catalytic subunit beta)
- ZNF133 (zinc finger protein 133)
- MMP9 (matrix metallopeptidase 9)
- NSFL1C (NSFL1 cofactor)
- CDS2 (CDP-diacylglycerol synthase 2)
- H1-2 (H1.2 linker histone, cluster member)
- FKBP1C (FKBP prolyl isomerase family member 1C)
- KRT14 (keratin 14)
- APMAP (adipocyte plasma membrane associated protein)
- DEFA4 (defensin alpha 4)
- SNRPB2 (small nuclear ribonucleoprotein polypeptide B2)
- PGLYRP1 (peptidoglycan recognition protein 1)
- DNM1L (dynamin 1L)
- NXT1 (nuclear transport factor 2 like export factor 1)
- EMC10 (ER membrane protein complex subunit 10)
- PSMF1 (proteasome inhibitor subunit 1)
- GDF15 (growth differentiation factor 15)
- AIFM2 (AIF family member 2, ferroptosis suppressor)
- RRBP1 (ribosome binding protein 1)
- TMEM230 (transmembrane protein 230)
- MYOM1 (myomesin 1)
- PCGF1 (polycomb group ring finger 1)
- HBD (hemoglobin subunit delta)
- BEX4 (brain expressed X-linked 4)
- SPRY4 (sprouty RTK signaling antagonist 4)
- SNRPB (small nuclear ribonucleoprotein polypeptides B and B1)
- NXPH3 (neurexophilin 3)
- RBM38 (RNA binding motif protein 38)
- ARNT2 (aryl hydrocarbon receptor nuclear translocator 2)
- CSNK2A2 (casein kinase 2 alpha 2)
- FBXW7 (F-box and WD repeat domain containing 7)
- SNCB (synuclein beta)
- AHSP (alpha hemoglobin stabilizing protein)
- UBOX5 (U-box domain containing 5)
- GTF3C5 (general transcription factor IIIC subunit 5)
- MED9 (mediator complex subunit 9)
- RHCE (Rh blood group CcEe antigens)
- GYPB (glycophorin B (MNS blood group))
- MAVS (mitochondrial antiviral signaling protein)
- GATA1 (GATA binding protein 1)
- MKKS (MKKS centrosomal shuttling protein)
- CEACAM8 (CEA cell adhesion molecule 8)
- CRNKL1 (crooked neck pre-mRNA splicing factor 1)
- SNCA (synuclein alpha)
- CD248 (CD248 molecule)
- HSFX2 (heat shock transcription factor family, X-linked 2)
- OVGP1 (oviductal glycoprotein 1)
- TSPO2 (translocator protein 2)
- MOSPD1 (motile sperm domain containing 1)
- SCGB2A1 (secretoglobin family 2A member 1)
